Gene list: Degradation Brd9 Reverses Synovial GSE113227 1
Species: Homo sapiens
Database: Enrichr library RNAseq Automatic GEO Signatures Human
Study: GSE113227
Set type: genes differentially expressed between conditions of a GEO RNA-seq study

Up-regulated or higher (250):
ABTB2, ADAMTS10, ADGRA2, AHNAK, AKAP12, AMIGO2, ANO1, APOE, ARPIN, ASIC1, ASS1, ATP9A, BACE1, BASP1, BCL6, C1R, CACNB3, CAPNS1, CAT, CAVIN1, CCDC92, CCN2, CD276, CDH3, CDKN1A,
CHST15, CHST3, CLIP3, CNN1, COL2A1, COL3A1, COL5A1, COL6A2, COTL1, COX6B2, CPZ, CREB3L1, CSF1, CTIF, CXADR, CXXC5, CYBRD1, CYS1, DAB2, DCLK2, DDAH2, DDIT4, DDR1, DHRS3, DOCK11,
DUSP10, EEF1B2, EEF1G, EFEMP2, EMP3, EPB41L1, ERO1B, FBN1, FBXO8, FEZ1, FHL2, FLNB, FOSL2, FOXD1, FOXO4, FRMD6, FTH1, FZD8, GABBR1, GNAI2, GPR137B, GSTM4, HCFC1R1, HDAC7, HDAC9,
HEG1, HERC2P2, HLA-E, HMOX1, IDH2, IFITM3, IGF2, IGFBP2, IGFBP4, IGFBP6, ILK, ILRUN, IRF1, ITGA8, JAK1, JDP2, KIF26B, KIRREL1, KLF10, KLF5, KLF9, KLHL29, KSR1, LAMA1, LAMB1,
LASP1, LOXL1, LOXL2, LPCAT2, LTBP1, MADD, MAGED2, MAN2B1, MDK, MEA1, MEIS3, MINDY3, MMP2, MN1, MSX2, MTCH2, MTSS2, MYADM, MYL6, MYL9, MYLK, MYO1E, NBEAL1, NDUFS3, NELFE,
NES, NHSL3, NID1, NT5C2, OLFML1, PALM, PBX2, PCSK7, PDE4DIP, PDGFD, PDGFRB, PDLIM7, PHF21A, PLCE1, PLXNA2, POLR1F, PPM1E, PPP1R11, PPP1R12B, PPP1R15A, PPP1R18, PPP1R1B, PRICKLE1, PRKCA, PRPH,
PSMB8, PSMB9, PSME1, RBM3, RBMS2, RBP7, RHOB, RHOC, RP11-641D5.1, RP11-673C5.1, RPL12, RPL15, RPL18, RPL18A, RPL19, RPL22, RPL23A, RPL29, RPL32, RPL37, RPL4, RPL41, RPL7A, RPLP1, RPLP2,
RPRM, RPS10, RPS11, RPS16, RPS18, RPS19, RPS27, RPS4X, RPS8, RPS9, RTN1, RUSC2, S100A11, SALL4, SAMD4A, SCHIP1, SCUBE3, SEMA4B, SERPINH1, SH3BP4, SH3BP5, SIDT2, SIRT2, SLC16A2, SLC25A20,
SLC25A6, SLC39A7, SLC48A1, SMTN, SNHG32, SPEG, SPSB1, SSBP2, SSPN, STAC2, STK38, STMN3, STXBP1, SYT2, TAGLN, TAP1, TBX3, TCF7L1, TEAD3, TESK1, TFE3, TGFB1I1, TGFBR3, THBS1, TIMP1,
TJP2, TMBIM1, TMEFF2, TMSB10, TNFRSF19, TNFRSF1A, TNNT1, TPM1, TPM2, TRAF5, TSC22D1, TSHZ3, TUBA1A, TUFT1, TXNRD1, UNC5B, VANGL2, VCL, WDFY1, WNT6, WWC3, ZEB2, ZFAND3, ZNF117, ZYX

Down-regulated or lower (250):
ACAT2, ADAM9, ADI1, ALG3, ALKAL1, AMFR, AMOT, AP000769.1, ARHGAP42, ARHGEF26, ARL6IP1, ARX, AZIN1, BBX, C1QTNF12, C8orf82, CA2, CCDC14, CCDC186, CCND2, CCSAP, CD109, CD7, CDO1, CENPE,
CERS6, CHORDC1, CIP2A, COL14A1, COL8A1, COPG1, CPS1, CRYBG3, CYB5D1, CYP1B1, CYP26A1, DACH2, DCP2, DDN, DGKE, DHCR24, DHCR7, DHFRP1, DLX2, DNAJC13, DOCK7, DOK7, DPYD, DYSF, DZIP3,
ECT2, EIF2B5, EIF4G1, EMC10, ENPP1, EPDR1, ERG, EXTL3, FADS1, FADS2, FAM163B, FAP, FGF23, FGFR3, FLVCR1, FOCAD, FOXF1, FOXJ1, FYTTD1, GDF6, GMPS, GNL3L, GOLIM4, GPC4, GPRIN3,
GREB1L, H1-10, HEATR1, HK2, HLTF, HMCES, HMMR, HMX2, HNRNPM, HOXB5, HOXC10, HOXC11, HOXC12, HOXC13, HOXC6, HOXC9, HSP90AA1, HSPD1, IBA57, IGF2BP2, IL17RB, INSIG1, INSR, ISL2, KBTBD6,
KCNJ3, KCTD3, KIF14, KIF20B, KIF21A, KPNA2, LAMC3, LBR, LCMT2, LDLR, LETM1, LIF, LINC02693, LPAR4, LRP5, LRRC58, LYAR, LYRM7, MAFA, MANEAL, MAP3K5, MBNL1, MECOM, MEIS2, METTL15P1,
MIX23, MLLT3, MPC2, MRPL3, MSX1, MTAP, MTDH, MTRNR2L10, MTRNR2L11, MYO1D, NAA50, NCBP2, NCKAP5, NDUFB4, NEBL, NELL2, NFIA, NFIB, NIN, NKX2-3, NME1-NME2, NOP14, NPM1P40, NR5A1, NRARP,
OGFRL1, OPA1, PARP1, PAWR, PBK, PCDH17, PCOLCE2, PDGFA, PHACTR2, PIK3CB, PIK3R4, PKP2, PLAG1, PLEKHA3, PODXL2, POGLUT1, POP1, PRIM1, PRNP, PRRG3, PSMD2, PTHLH, PTPN13, QTRT2, RAD21,
RAD54B, RANGAP1, RIMS4, RLIM, RNF168, RNF182, RP11-169K16.8, RP11-234B24.6, RP11-572P18.1, RPL22L1, RPL23AP42, RPN1, RPRD1A, RPS6KA6, RUNX2, RUVBL1, S1PR4, SACK1D, SCD, SELENOI, SELENOT, SENP5, SH2D4A, SHOX2, SIM2,
SINHCAFP3, SIPA1L3, SIX1, SIX4, SKP2, SLC10A4, SLC1A3, SLC45A4, SLIT2, SMC2, SMC4, SOX18, SQLE, SSTR5, STIP1, STXBP2, SYBU, TAF1A, TAF2, TAFA4, TBX2, TFAM, TFAP2A, TFRC, TGS1,
THRB, TMTC1, TMTC2, TOR1AIP2, TSPAN13, TUB, TWIST1, TWNK, U2SURP, UBE2E3, UMPS, USP13, VKORC1L1, WDFY2, XRCC2, ZDHHC23, ZNF121, ZNF252P, ZNF462, ZNF492, ZNF501, ZNF536, ZNF540, ZNF573, ZNF730
